# Mouse liver 3 months vs 12 months GDS1990 aging:128

Organism: Mus musculus
Source: Enrichr library Aging Perturbations from GEO
Set type: genes differentially expressed between older and younger samples
Resource: http://www.ncbi.nlm.nih.gov/geo/

Up-regulated or higher (350):
Tmt1a, Itih3, Rab5if, Asgr1, Rab11b, Bnip3, Dcxr, Tdo2, Lpcat3, Cebpa, Tmem14c, Cyp2c70, Serpina12, Slc25a5, Acad11, Pigr, Hsp90ab1, Usp2, Rps5, Mug1, Cyp2d22, Ftl1, Gnpnat1, H3f3a, Bckdhb,
Slc25a25, Rmnd5a, LOC100044627, Mat1a, Rsrp1, Nudt7, Cyp2d26, Tmbim6, Dgat2, Echs1, Aldh1l1, Ghr, F13b, Cyp2c68, Ces1g, Inhca, Ppara, Dpys, Clptm1, Etfa, Cltc, Gys2, Serpina6, Dap, Cyp2c50,
BC094435, Cyp2f2, Cpn2, Ca3, Slc2a2, Rpl8, Hspd1, Ghitm, Cth, Pxmp2, Eif5a, Mknk2, Gckr, Lactb2, Krt18, Arf1, Rnf5, Arl1, Cyp7b1, Prdx3, Bhmt, Grhpr, Psmd8, Hpn, Fga,
Serpina1b, Slc27a2, Bri3, Sucnr1, Rpl9, Pfn1, Rps3a1, Aldh9a1, Keg1, Ywhae, Rps8, Gm8225, Rps2, Lpin2, Rpl5, Slc29a1, Ctsl, Atp5f1b, C1s1, Tlcd2, Gm10268, Atp5mc2, Retreg2, Hc, Acsm1,
Azgp1, Nat8, Lrp1, Rps15a, Cyp3a25, Errfi1, Nat8f2, Akr1c12, Fmo5, Laptm4a, Rps23, Ugt3a1, Hsd17b2, Serpind1, Slc8b1, H2-Q10, Stard10, Gjb2, Gstz1, Spcs1, Fabp1, Ugt2b1, Oaf, Lcat, B2m,
Rps12, Asgr2, Sord, Rplp0, Gabarapl1, Cyp7a1, Rpl4, Lrg1, Mpc1, Stbd1, Ppp1ca, Acaa2, Saa4, Gpt2, Acox2, Arg1, Rnf130, Snrpb, Slc46a3, Apoa2, Glo1, Ugt1a10, Ifitm3, Selenbp1, Rps3,
Rack1, Aamp, 1200015M12Rik, Mlf2, Igfbp2, Apom, Reln, Hgfac, Serping1, Serpine2, Tecr, Copz1, Apeh, Scap, Ttc39c, Aldh4a1, Gm5805, Cyp2a5, Eef1a1, Jund, Pdia3, Rnf149, Vdac1, Akr1c6, Mug3-ps,
Dbp, Etfb, Apoa4, Dmgdh, Lap3, Ppia, Man2a1, Hsd3b7, Akr1b1, Sult1a1, Fdps, Agmat, Gabarap, Ppp1r3c, Atraid, Slc25a47, Upp2, Hsd3b5, Uox, Gsta1, Oaz1-ps, Gjb1, Pdcd6, Tmem176b, G6pc1,
Ddt, Adtrp, Msmo1, Wfdc21, Hsd17b12, Nsdhl, Bhlhe40, Aass, Apoa5, Cyp4v3, Egfr, Eif4a2, Thrsp, C4bp, Sun2, Fads2, Reep6, Apcs, Ndrg2, Hpx, Itm2b, Slc38a3, Phyh, Sdhc, Comt,
Txndc5, Gamt, Msra, Anp32b, Cyp2c54, Vkorc1, Itih4, Rpl22l1, Chmp2a, Rbp1, Fbp1, Gdpd3, Plekhb1, Nr1d2, Gm4354, Cyp27a1, E430024C06RIK, Apob, Hectd1, Msrb1, Pah, Slc10a1, Psma4, Cyp2d9, Naca,
Rplp1, Cdo1, Aldh2, Rps7, Amacr, Slc25a23, Fkbp8, Cers2, Rpl3, Hrg, Ctdsp1, Aldh8a1, Sc5d, Got2, Gpcpd1, Npr2, Itih2, Rpl39, Rxra, Cela1, Ldha, Ak3, Igfbp4, Acadm, Dhcr24,
Ptma, Amy1, Iscu, Serpina3k, Nfe2l2, Pck1, Herpud1, Plpp3, Tat, Fads1, Pgrmc1, Eif4a1, Rnaset2a, Vdac2, Gnmt, Otc, Slco1a1, Mtss1, Gpld1, Rps6-ps4, Cyp4f14, Gne, Neat1, C4b, Slco1b2,
Rnase4, Hsd11b1, Dcaf11, Sar1b, Rcl1, Akr1c14, Ranbp1, Cd302, Adk, Psme4, Serpina3n, Gm4076, H2-T18, C6, Tle5, Prdx6, Ass1, H6pd, Lsr, Ak2, Ugdh, Mcm10, 0610005C13Rik, MARC2, Gsta3,
Serpinf2, Por, Lgals9, Pzp2, Sds, Cisd1, Sema4g, Rpl10, Prdx4, Slc37a4, Psmb7, Igkv6-23, Gulo, Oaz1, Ufc1, Hmgcl, Gapdh, Ctsh, Rpl41, Klf15, Hspe1, Cps1, Cct6a, Abca8a, F11

Down-regulated or lower (250):
Psen2, Apof, Rpl31-ps12, Hba-a2, Tmt1b, Atp2a2, Angptl8, Sephs2, Gclm, Sod1, Nme2, Rpl23, Gm2a, Tmem205, Ttr, Gcsh, Akr7a5, Emc3, Hpd, Slc27a5, Adipor2, Gm19579, Iigp1, Gm13430, Nr0b2,
Atp5f1d, Cyp2d10, Ndufv3, Chordc1, Tubb2a, Hax1, Acsl5, Mup3, Gm12481, Crot, Elovl2, Coq8a, Cox8a, Rpl14, Zfp526, Glul, Zfp622, Ndufv2, Zfp36l1, Fmo1, Pnpla7, Fpgs, Cyb5a, Haao, Hadh,
Psmb3, Id3, Ndufs6, Ndufa11, Fau, Elovl3, Insig2, Lamp2, Gstp1, Atp5me, Higd1c, Ces1e, Rida, Actb, Mdh2, Uqcr11, Ubb-ps, Apoc1, Syvn1, Serpina1c, Atf5, Khk, Mcfd2, Dnajb9, Fgl1,
Cept1, Romo1, Pebp1, Cox4i1, Stard7, Uqcrb, Qdpr, Abcb11, Ndufb11, Palld, Sdc4, Plg, Rps29, Mbl1, Cox6b1, Scd1, Apoc3, Ndufs3, Akr1c13, Fabp2, Slc25a20, Serpina1a, Rps17, Tpt1, Acaa1b,
Ndufa3, Rpl35, Tkt, Rps28, Gpx1, Agxt, Creld2, Ndufb7, Fxyd1, Apoa1, Cyp2c23, Apoe, Retsat, Ambp, Ndufb8, Ces1f, Hspa8, Ndufa1, Nop10, Txn1, LOC100505293, Kng1, Rbx1, Ninj1, Mt1,
Ech1, Phlda1, Angptl3, Ces2a, Ndufa13, Gm6402, Rdh7, Rbp4, Fasn, GM3601, Cd81, Atp5mc3, Rpn1, Elovl5, Rpl28, Arpc2, Rps14, Prxl2b, Serpinc1, Ndufb10, Slc25a3, Pon1, Rpsa, Hspa5, Endog,
Rps11, Uqcrc2, Sec14l2, Agt, Ndufs8, Cyp3a11, Pltp, Cox6c, Cox7a2, Hamp2, Adh1, Gm5526, Hacl1, Pank1, Rpl27, Cyp2c38, Gpx4, Tuba4a, Atp5mf, S100a10, Srebf1, Mup10, Slc47a1, Ttc36, Cish,
Cyp4a10, Idh1, Akr1a1, Grn, Kxd1, Cyp1a2, Arfgap2, Rps27rt, Ces1c, Psmb6, Ptges3, Crip2, Tuba1b, Gm16374, Cox5b, Ndufa6, Hamp, Tnfrsf1a, Rpl36, Ces3b, Rpl34, Clpx, Mgll, Chchd10, Cox5a,
Pgk1, Lamtor1, Cyp2e1, C9, Atp5pf, Mup7, Csad, Ahcy, Gpi1, Aqp8, Ndufb2, Gclc, Ubc, Selenop, Ppib, LOC630855, Chchd2, F2, Ifitm2, Rps19, Rpl38, Alas1, Hmgcs2, Rpl13, Apoh,
Rps10, 1700123O20Rik, Plin2, Inmt, Proc, Rpl19, Ero1a, Gm10221, Apoc4, LOC100503721, Hp, Hdhd3, Ndufa2, Slc16a1, Rps27l, Atp5f1e, LOC100504949, Oat, Gstm3, Leap2, Sgk2, Trf, GM20253, Pygl, Ehhadh

Study: GDS1990
